Organism: Homo sapiens
Source: Enrichr library L1000 Kinase and GPCR Perturbations
Set type: genes differentially expressed after knockdown, knockout, mutation or overexpression of the named gene
Resource: https://clue.io/

Up-regulated or higher (300):
AANAT, ABCD4, ABL2, ABO, ABRAXAS2, ACRV1, ADAM15, ADAM5, ADGRE1, ADSL, ADSS2, AGAP1, AIRE, AMHR2, ANKRD55, ANO10, AP1AR, AP3B2, APBA1, APBB3, APLP2, AQP3, ARF3, ARHGAP1, ARL14,
ARL6IP4, BCL7A, BEST1, BICRAL, BMPR2, BUD31, CACNA2D3, CACNB2, CACNB4, CAMK1G, CASS4, CCDC33, CCL16, CCNG2, CDA, CDC25A, CDH20, CDH7, CDH8, CDK16, CDX1, CEP131, CES1, CFAP46, CHRNA1,
CINP, CLDN11, CLDN7, CLDN8, CLN8, CLTA, CMA1, COBL, COQ8A, COX10, CPSF4, CRIP1, CSF2, CYP2F1, CYRIA, CYTH4, DACH1, DAP, DBP, DDAH1, DDIT4, DDX31, DDX4, DEFA6, DENND4B,
DHRS2, DHTKD1, DHX34, DLGAP2, DNAAF2, DNAJB12, DNTTIP2, DOCK5, DRAP1, DRC11, DYRK2, EDN2, EFHC2, EFNB1, EIF2AK3, EIF3F, EIF3H, ELP6, EMC9, EPOR, ERAL1, FAM90A1, FBXL15, FGFR2, FOXL1,
FOXN1, FOXO1, FRAT1, FYCO1, GABRB1, GALE, GAS2L1, GCLM, GDPD2, GFER, GH1, GIPR, GOLGA6A, GP5, GPC1, GPR52, GRAMD1B, GTPBP1, H1-6, HERC3, HMGA1, HOMER3, HROB, HS3ST1, HSBP1,
HSD17B8, HTR5A, HYDIN, IDUA, IGKV4-1, IKBKB, IL25, INSR, IQCE, ISG20L2, ITGA2, JRK, KATNIP, KIAA0319L, KIF16B, KLF3, KLHL18, KLHL9, KNOP1, LCN1, LINC01587, LINC02249, LMTK2, LMX1B, LOC100130354,
LOC100131510, LOC100287590, LOC100507009, LOC100508797, LOC390940, LRRC23, LRRC3, MAK, MAPK7, MDM2, MGAT5, MGC2752, MIR622, MMP16, MMP19, MMRN2, MR1, MRM2, MRPL23, MYO1F, NAA40, NAAA, NAALADL1, NAT9, NCDN,
NENF, NEURL1, NFKBIL1, NGRN, NHP2, NLRP3, NOD2, NOL6, NPAS2, NPTX2, NR2F6, NRL, NSG2, NUP93, OAZ3, OR51E2, OR7C1, OSBPL7, OTUD4, P2RY13, P4HB, PAFAH1B2, PCBP2, PCDHGA10, PCNP,
PDCD11, PDCD2, PFKFB1, PIK3CD, PLA2G3, POU3F1, POU3F2, POU3F4, PPA2, PPP1R13L, PPP1R14D, PRDM10, PRDM5, PRDM8, PRICKLE3, PRKAB1, PRKCH, PRL, PRO2964, PRPF18, PSG1, PYCR1, RAC2, RAPGEF2, RBBP9,
RNF114, RPL28, RPRD1A, RWDD3, SAMHD1, SARS2, SAXO6, SBF1, SCAND2P, SDC2, SELL, SEPTIN8, SERPINA3, SH2B1, SH2D3C, SIGLEC8, SLC12A4, SLC12A5, SLC18A3, SLC1A2, SLC1A4, SLC2A4, SLC39A9, SLC49A3, SLC5A7,
SLC68A1, SLC6A11, SLC6A5, SLC7A2, SLC8B1, SNIP1, SNW1, SOX1, SPARC, SPATA2, SPIDR, SREBF2, STEAP1, STK10, STXBP5L, SYT12, TASL, TASOR, TBR1, TCF7, TEX28, TGFB3, TLR2, TLR6, TMEM14B,
TMEM63A, TNFRSF4, TNR, TOP3A, TRAK1, TUBB7P, TULP1, UBE2B, UBE4A, UBQLN4, UCP1, USP3, USPL1, UTP14C, UTP25, UXT, WDR12, WSB2, WTAP, ZNF324B, ZNF446, ZNF652, ZPR1P1, ZSCAN12, ZXDB

Down-regulated or lower (300):
ABCF3, ACAT2, ACKR5, ACTN4, ACTR1A, ACVR2B, ADAM18, ADAM20, ADAMTSL3, ADCY10, ADCYAP1R1, ADGRV1, ADRA1A, AKAP5, ANKRD13C-DT, ANKRD46, ANO2, APBA3, APC2, APTX, ARAP2, ARID5A, ARL4D, ARMC8, ASAP3,
ASCC1, ASTE1, ATAD3A, ATP13A2, ATP2A3, ATP2B3, ATP6AP1, AZGP1P1, BICC1, BIRC5, BOK, C10orf88, C2orf68, CABP1, CAPG, CAPN15, CASKIN2, CCDC82, CCNB2, CCNF, CCT5, CCZ1B, CD320, CD47, CD79A,
CDC25C, CDCA4, CDCA8, CDH19, CENPA, CENPI, CERS2, CHAF1B, CHD4, CHODL, CIC, CKMT2, CNTNAP2, CNTNAP3B, COL6A1, COLGALT2, COPG2IT1, COX17, CST7, CUL9, CYP2U1, DAAM1, DCAF11, DCC, DGCR6L,
DLX6, DMXL1, DNAJA3, DNAJC8, DSN1, DUS4L, DZIP3, EEF1A1, EIF4G2, EMCN, ERBB2, ESR1, F2RL3, FAM131B, FAM216A, FBXO46, FGF6, FILIP1L, FKRP, FOLH1, FOLH1B, FZD4, GCNT2, GGA3, GPR132,
GPR157, GSK3A, GTPBP3, HAUS5, HCG26, HDAC7, HECW1, HERC4, HEXA-AS1, HIF3A, HIVEP2, HLA-DPA1, HMGXB3, HNRNPA3P1, HOXD9, IAPP, IFNA21, IL21R, IL2RB, IL2RG, IL36RN, JADE1, JADE3, JPH2, KCNC2,
KDM5B, KIDINS220, KIF15, KIF18A, KIR2DS5, KIR3DL3, KIRREL1, KLHL26, KRT37, KRTAP4-7, L2HGDH, LAP3, LBR, LIMS1, LMBR1L, LOC730227, LONP1, LRCH3, LRRC20, LSM2, LY6G6D, MAGEB3, MAGEB4, MAK16, MAPK10,
MAU2, MED8, METTL25B, MIA2, MID1IP1, MMP26, MOGAT2, MPZ, MRPL20, MRPS22, MRPS31, MS4A5, MSN, MTMR1, MTMR4, MYH11, MYL9, N4BP3, NACA2, NCK1, NCKIPSD, NDUFB4, NEO1, NEUROD6, NME1,
NOL9, NPFF, NTN3, NXN, OAT, OAZ1, ORC5, P2RY10, PADI3, PARD3, PBX2, PC, PCBP4, PCYT1B, PFDN1, PFKFB4, PGK2, PHLDB1, PIGN, PIK3R4, PITX2, PLEKHO1, POFUT2, POLQ, PPAN,
PPIAL4A, PPM1F, PPP1R11, PPT2, PRDM13, PRKACG, PROCR, PSENEN, PSME4, PTH1R, PZP, QPCTL, QRICH1, RAD51B, RAD54B, RAF1, RAMP2, RAVER2, RDH8, RECQL4, RELN, REM1, RFC2, RHOT2, RIF1,
RINT1, RPIA, RPL13P5, RPL19, RPL23A, RPL24, RPL30, RPL32, RPL41, RPL7A, RPL9, RPLP1, RPN1, RPP40, RPS10, RPS13, RPS15A, RPS18, RPS19, RPS23, RPS27, SATB1, SEC22A, SEPHS1, SERPINA4,
SFT2D2, SGCB, SGCG, SH3TC2, SHB, SIN3B, SLC19A3, SLC33A1, SLC34A1, SLC35C1, SLC5A4, SLCO1A2, SLIT3, SMO, SNTB2, SPAM1, SPECC1L, SRF, ST20, STIL, SYN2, TAGLN2, TAS2R16, TCF12, TCF3,
TEAD3, TFDP2, THPO, TMEM147, TMX1, TNNI3K, TOR3A, TPT1, TRPV2, TSHR, TSPAN5, UBC, UBIAD1, UGDH, VEZT, VPS13A, VPS13B, WDHD1, WDR83OS, WWTR1, YTHDC2, ZFHX2, ZNF197, ZSCAN32, ZSCAN9

Gene set: AXL knockdown 96h HA1E
